BRD-A01960364_PD 00735_NPC_24.0_h_10.0_um
Homo sapiens, Harmonizome dataset LINCS L1000 CMAP Signatures of Differentially Expressed Genes for Small Molecules

Set type: small molecule perturbation
Association: gene-small molecule associations by differential expression of gene following small molecule perturbation
Measurement: gene expression by L1000 assay

Increased expression (33):
- TGM2 (transglutaminase 2)
- FAM171A1 (family with sequence similarity 171 member A1)
- FGG (fibrinogen gamma chain)
- ALDH2 (aldehyde dehydrogenase 2 family member)
- DAPK1 (death associated protein kinase 1)
- PDLIM5 (PDZ and LIM domain 5)
- FGF13 (fibroblast growth factor 13)
- ALDH1A1 (aldehyde dehydrogenase 1 family member A1)
- TCN1 (transcobalamin 1)
- CXCL8 (C-X-C motif chemokine ligand 8)
- CDKN1C (cyclin dependent kinase inhibitor 1C)
- FABP5 (fatty acid binding protein 5)
- RPS11 (ribosomal protein S11)
- AKR1B10 (aldo-keto reductase family 1 member B10)
- 1060P11.3
- RHOB (ras homolog family member B)
- LTF (lactotransferrin)
- SLC39A8 (solute carrier family 39 member 8)
- RBMS1 (RNA binding motif single stranded interacting protein 1)
- LY86 (lymphocyte antigen 86)
- FGB (fibrinogen beta chain)
- NAP1L1 (nucleosome assembly protein 1 like 1)
- TFF1 (trefoil factor 1)
- SFRP1 (secreted frizzled related protein 1)
- SRGN (serglycin)
- NME4 (NME/NM23 nucleoside diphosphate kinase 4)
- PAK6 (p21 (RAC1) activated kinase 6)
- AFF1 (ALF transcription elongation factor 1)
- C5 (complement C5)
- HERPUD1 (homocysteine inducible ER protein with ubiquitin like domain 1)
- RELN (reelin)
- NTS (neurotensin)
- HBB (hemoglobin subunit beta)

Decreased expression (60):
- TFAP2A (transcription factor AP-2 alpha)
- SORL1 (sortilin related receptor 1)
- CLEC2B (C-type lectin domain family 2 member B)
- ABCC3 (ATP binding cassette subfamily C member 3)
- CAMK2N1 (calcium/calmodulin dependent protein kinase II inhibitor 1)
- ATP11B (ATPase phospholipid transporting 11B (putative))
- HOPX (HOP homeobox)
- CDC42BPA (CDC42 binding protein kinase alpha)
- FILIP1L (filamin A interacting protein 1 like)
- PLEKHM1 (pleckstrin homology and RUN domain containing M1)
- DLK1 (delta like non-canonical Notch ligand 1)
- AMIGO2 (adhesion molecule with Ig like domain 2)
- MIR22HG (MIR22 host gene)
- EGLN3 (egl-9 family hypoxia inducible factor 3)
- SPARCL1 (SPARC like 1)
- LAPTM4B (lysosomal protein transmembrane 4 beta)
- PRKCI (protein kinase C iota)
- HOMER3 (homer scaffold protein 3)
- SDC1 (syndecan 1)
- DFFA (DNA fragmentation factor subunit alpha)
- DKK3 (dickkopf Wnt signaling pathway inhibitor 3)
- EPAS1 (endothelial PAS domain protein 1)
- ZNF395 (zinc finger protein 395)
- RNASE1 (ribonuclease A family member 1, pancreatic)
- HOXD1 (homeobox D1)
- SLC2A5 (solute carrier family 2 member 5)
- WASHC5 (WASH complex subunit 5)
- CEP57 (centrosomal protein 57)
- SEMA3C (semaphorin 3C)
- CXCL13 (C-X-C motif chemokine ligand 13)
- KLF5 (KLF transcription factor 5)
- PLA2G4A (phospholipase A2 group IVA)
- TPD52 (tumor protein D52)
- HLA-DQB1 (major histocompatibility complex, class II, DQ beta 1)
- GRB7 (growth factor receptor bound protein 7)
- MTFR1 (mitochondrial fission regulator 1)
- CDC20 (cell division cycle 20)
- FXYD6 (FXYD domain containing ion transport regulator 6)
- FCGBP (Fc gamma binding protein)
- CORO1A (coronin 1A)
- EREG (epiregulin)
- MPO (myeloperoxidase)
- ARL4C (ARF like GTPase 4C)
- KLF9 (KLF transcription factor 9)
- SST (somatostatin)
- MPZL2 (myelin protein zero like 2)
- MB (myoglobin)
- TENT4A (terminal nucleotidyltransferase 4A)
- NEB (nebulin)
- HLA-DPA1 (major histocompatibility complex, class II, DP alpha 1)
- FBXO21 (F-box protein 21)
- SNAI2 (snail family transcriptional repressor 2)
- CPE (carboxypeptidase E)
- IFI27 (interferon alpha inducible protein 27)
- TUBA4A (tubulin alpha 4a)
- TMEM176B (transmembrane protein 176B)
- RTN2 (reticulon 2)
- RGS16 (regulator of G protein signaling 16)
- HTRA1 (HtrA serine peptidase 1)
- SELENOP (selenoprotein P)
